CPC006 MCF7 6H-BRD-K53903639-80.0
Homo sapiens, Enrichr library LINCS L1000 Chem Pert

Set type: genes differentially expressed after treatment with a drug or compound
Resource: https://clue.io/

Up-regulated or higher (104):
- ABCC8 (ATP binding cassette subfamily C member 8)
- ABI2 (abl interactor 2)
- ABR (ABR activator of RhoGEF and GTPase)
- ACOX1 (acyl-CoA oxidase 1)
- ADCK2 (aarF domain containing kinase 2)
- ADCYAP1 (adenylate cyclase activating polypeptide 1)
- AICDA (activation induced cytidine deaminase)
- AKAP13 (A-kinase anchoring protein 13)
- AKIRIN2-AS1
- AKR1A1 (aldo-keto reductase family 1 member A1)
- AKT1 (AKT serine/threonine kinase 1)
- ALMS1 (ALMS1 centrosome and basal body associated protein)
- ALPG (alkaline phosphatase, germ cell)
- APAF1 (apoptotic peptidase activating factor 1)
- APOE (apolipoprotein E)
- ARG1 (arginase 1)
- ARHGAP22 (Rho GTPase activating protein 22)
- ARHGAP32 (Rho GTPase activating protein 32)
- ASCL1 (achaete-scute family bHLH transcription factor 1)
- ATAD2 (ATPase family AAA domain containing 2)
- ATF5 (activating transcription factor 5)
- ATN1 (atrophin 1)
- ATP6V0A1 (ATPase H+ transporting V0 subunit a1)
- ATXN2L (ataxin 2 like)
- AURKA (aurora kinase A)
- C2orf72 (chromosome 2 open reading frame 72)
- CACTIN (cactin, spliceosome C complex subunit)
- CAPN1 (calpain 1)
- CAPN10 (calpain 10)
- CCDC144A (coiled-coil domain containing 144A)
- CCDC30 (coiled-coil domain containing 30)
- CCNA2 (cyclin A2)
- CD24 (CD24 molecule)
- CDKN2D (cyclin dependent kinase inhibitor 2D)
- CHD8 (chromodomain helicase DNA binding protein 8)
- CLCN4 (Cl-/H+ antiporter 4)
- CLCNKB (chloride voltage-gated channel Kb)
- CNOT3 (CCR4-NOT transcription complex subunit 3)
- CNOT8 (CCR4-NOT transcription complex subunit 8)
- COLGALT2 (collagen beta(1-O)galactosyltransferase 2)
- COPZ1 (coat protein complex I subunit zeta 1)
- CPNE6 (copine 6)
- CYP2E1 (cytochrome P450 family 2 subfamily E member 1)
- DHRS12 (dehydrogenase/reductase 12)
- DKFZP434A062 (uncharacterized LOC26102)
- EI24 (EI24 autophagy associated transmembrane protein)
- EPHX2 (epoxide hydrolase 2)
- ESR1 (estrogen receptor 1)
- FGFR4 (fibroblast growth factor receptor 4)
- FZR1 (fizzy and cell division cycle 20 related 1)
- GAPDH (glyceraldehyde-3-phosphate dehydrogenase)
- GPER1 (G protein-coupled estrogen receptor 1)
- GPR6 (G protein-coupled receptor 6)
- GRM5 (glutamate metabotropic receptor 5)
- HDC (histidine decarboxylase)
- HIC2 (HIC ZBTB transcriptional repressor 2)
- HNF4A (hepatocyte nuclear factor 4 alpha)
- HNRNPA3 (heterogeneous nuclear ribonucleoprotein A3)
- HOXB8 (homeobox B8)
- HUS1 (HUS1 checkpoint clamp component)
- IFI44L (interferon induced protein 44 like)
- IGF1R (insulin like growth factor 1 receptor)
- IGF2R (insulin like growth factor 2 receptor)
- IL22RA1 (interleukin 22 receptor subunit alpha 1)
- ITGA4 (integrin subunit alpha 4)
- ITGA8 (integrin subunit alpha 8)
- ITIH4 (inter-alpha-trypsin inhibitor heavy chain 4)
- ITPR1 (inositol 1,4,5-trisphosphate receptor type 1)
- ITPR3 (inositol 1,4,5-trisphosphate receptor type 3)
- JUN (Jun proto-oncogene, AP-1 transcription factor subunit)
- KAT8 (lysine acetyltransferase 8)
- KIR3DL1 (killer cell immunoglobulin like receptor, three Ig domains and long cytoplasmic tail 1)
- KNL1 (kinetochore scaffold 1)
- KRT38 (keratin 38)
- KRT5 (keratin 5)
- LAMP2 (lysosome associated membrane protein 2)
- LHCGR (luteinizing hormone/choriogonadotropin receptor)
- LLPH (LLP homolog, long-term synaptic facilitation factor)
- NAV2 (neuron navigator 2)
- NEU2 (neuraminidase 2)
- NPR1 (natriuretic peptide receptor 1)
- NR3C1 (nuclear receptor subfamily 3 group C member 1)
- ODR4 (odr-4 GPCR localization factor homolog)
- OPRM1 (opioid receptor mu 1)
- P4HA2 (prolyl 4-hydroxylase subunit alpha 2)
- PKP3 (plakophilin 3)
- PLS1 (plastin 1)
- PPIA (peptidylprolyl isomerase A)
- PPP6R1 (protein phosphatase 6 regulatory subunit 1)
- PRAMEF11 (PRAME family member 11)
- PRR14 (proline rich 14)
- PSMB10 (proteasome 20S subunit beta 10)
- RECK (reversion inducing cysteine rich protein with kazal motifs)
- SYTL2 (synaptotagmin like 2)
- TBC1D1 (TBC1 domain family member 1)
- TBC1D31 (TBC1 domain family member 31)
- TDRD3 (tudor domain containing 3)
- TGM2 (transglutaminase 2)
- ULK2 (unc-51 like autophagy activating kinase 2)
- WASHC3 (WASH complex subunit 3)
- XPNPEP2 (X-prolyl aminopeptidase 2)
- ZNF132 (zinc finger protein 132)
- ZNF407 (zinc finger protein 407)
- ZNF821 (zinc finger protein 821)

Down-regulated or lower (74):
ABHD2, ADRA1A, AIP, AMBN, AQP4, ARHGAP15, ATP2B2, ATP5MG, BNC2, CAMK1G, CBLN1, CCNA1, CDK10, CENPM, CHD3, CHI3L1, CLINT1, CLPTM1, CRK, CYLD, CYP3A43, DPP6, EGFL6, EIF4E2, ELK4,
EXTL3, FHL2, FOXA2, FOXO1, FTCD, GABRE, GBP1, GGTLC2, GRIN2C, GULP1, H4C5, HAUS5, HERC6, HOXA10, KLHL21, KXD1, LIPA, LPGAT1, LRP10, LYN, MRPL19, NIPSNAP2, NPC1, NRAS, NUP160,
NUSAP1, PCM1, PNKP, POLR1HASP, RFC2, RPL39L, RPS6, RXYLT1, SESN1, SPEN, TNIP1, ZNF451, ZNF839, ZNF84, ZNF93, ZNHIT1, ZNRF4, ZP2, ZPBP, ZRSR2, ZSCAN12, ZSCAN16, ZYX, ZZEF1
